aceclofenac-2117
Homo sapiens, Harmonizome dataset CMAP Signatures of Differentially Expressed Genes for Small Molecules

Set type: small molecule perturbation
Association: gene-small molecule associations by differential expression of gene following small molecule perturbation
Measurement: gene expression by microarray

Increased expression (100):
ABHD8, AGPAT4, ALDH7A1, ALPK3, AP2B1, APBB1, APP, ARHGAP24, ARHGEF28, B9D1, BIN1, BMP4, BTG2, CALD1, CASKIN2, CAV2, CEP290, CISH, CNR2, CPT1A, CSF2, CYLD, DCAKD, DDR1-DT, DELE1,
DEPP1, EIF3M, FGF5, FNBP1, FOXG1, GATA3, HERC3, HNMT, HOOK1, HOXD1, ICAM1, IDH2, IFT70A, IL17RC, IL1RAP, ING1, ITFG2, JHY, KCTD14, KIF1A, LARS2, LYPD3, MAFF, MAP3K13, MAPKAPK2,
MBD2, MLYCD, MMP14, MRM1, MTCL2, MTNAP1, MUC3B, NME5, NOL12, NOTCH2, NUMA1, OAS1, PCDHGB5, PDE4DIP, PER3, PHF3, PLK3, PRDM2, PRRC2A, PTPN2, RBL2, RBM3, RGS4, RNF6, RPS6KB1,
SARM1, SARS2, SCARB1, SFTPB, SIRT6, SLC20A2, SLC44A4, SLC48A1, SOX12, SPSB3, STK17B, TLR2, TM2D1, TMEM47, TRIM23, TRIM29, TTC39A, VAC14, VASP, VAV3, WASF3, WDR13, ZBTB43, ZC2HC1C, ZNF358

Decreased expression (96):
AAAS ACADSB ACYP2 AHDC1 AKR7A3 ALDH2 AMDHD2 ARRB2 ATG16L1 AXIN1 BCORL1 CAPN15 CARD8 CCL20 CGREF1 CLCN5 CLEC2B CLIC3 CRADD CRYBB2P1 DCAF17 DEAF1 DMBT1 DNAJA4 DUSP8
ECM1 ERCC5 FABP4 FBXL7 GALK1 GALT GDPD3 GNA13 GRWD1 H2AC14 HOXB9 HOXC5 HSF2BP IFT54 IL17RA ITGA10 KCNJ12 KLHL28 KPTN KRT86 KRT8P12 LOC257152 LRP2 LRRC20 LY6G5C
MAPK12 MCMBP MFSD11 MICALL2 MTMR12 MYL5 NCS1 NID2 NPR3 NUDT11 NUS1P3 OASL ORAI3 PAFAH1B2 PC PID1 PIM2 POLH PRMT7 RAB4B RBMS3 RHPN1-AS1 RIN1 SAMD9 SCARA3
SELENOP SFXN1 SIRT2 SIX1 SLC12A8 SLC25A28 SPATA2L STAG3L1 TCN1 TM7SF2 TNFSF12 TOM1 TRAIP TUBA3C TUBA3D ZBTB3 ZNF124 ZNF137P ZNF606 ZNF671 ZSCAN26
